Organism: Homo sapiens
Source: Enrichr library LINCS L1000 Chem Pert
Set type: genes differentially expressed after treatment with a drug or compound
Resource: https://clue.io/

Up-regulated or higher (111):
- EIF4B (eukaryotic translation initiation factor 4B)
- MYNN (myoneurin)
- ARL6IP4 (ARF like GTPase 6 interacting protein 4)
- LOXL3 (lysyl oxidase like 3)
- BATF (basic leucine zipper ATF-like transcription factor)
- EGFR (epidermal growth factor receptor)
- CSTF2 (cleavage stimulation factor subunit 2)
- GUCY1B2 (guanylate cyclase 1 soluble subunit beta 2 (pseudogene))
- CLCN7 (Cl-/H+ antiporter 7)
- NR0B1 (nuclear receptor subfamily 0 group B member 1)
- ITPR1 (inositol 1,4,5-trisphosphate receptor type 1)
- CIZ1 (CDKN1A interacting zinc finger protein 1)
- PTN (pleiotrophin)
- IKBKE (inhibitor of nuclear factor kappa B kinase subunit epsilon)
- SHTN1 (shootin 1)
- GUCY1B1 (guanylate cyclase 1 soluble subunit beta 1)
- CENPN (centromere protein N)
- CACNA1B (calcium voltage-gated channel subunit alpha1 B)
- CLTA (clathrin light chain A)
- ABI3BP (ABI family member 3 binding protein)
- XPNPEP1 (X-prolyl aminopeptidase 1)
- NR0B2 (nuclear receptor subfamily 0 group B member 2)
- FRS2 (fibroblast growth factor receptor substrate 2)
- COL1A1 (collagen type I alpha 1 chain)
- APOE (apolipoprotein E)
- SMG7-AS1 (SMG7 antisense RNA 1)
- HUS1 (HUS1 checkpoint clamp component)
- HRH3 (histamine receptor H3)
- DLGAP1 (DLG associated protein 1)
- ACOX3 (acyl-CoA oxidase 3, pristanoyl)
- IL6ST (interleukin 6 cytokine family signal transducer)
- CLPX (caseinolytic mitochondrial matrix peptidase chaperone subunit X)
- CHRD (chordin)
- AAK1 (AP2 associated kinase 1)
- CA12 (carbonic anhydrase 12)
- NOX4 (NADPH oxidase 4)
- BCL6 (BCL6 transcription repressor)
- EP400 (E1A binding protein p400)
- MELK (maternal embryonic leucine zipper kinase)
- EML3 (EMAP like 3)
- HLTF (helicase like transcription factor)
- CHRDL1 (chordin like 1)
- CALU (calumenin)
- C2CD2L (C2CD2 like)
- IFT122 (intraflagellar transport 122)
- DEFB1 (defensin beta 1)
- CACNA1D (calcium voltage-gated channel subunit alpha1 D)
- DDB2 (damage specific DNA binding protein 2)
- ARF4 (ARF GTPase 4)
- NAXD (NAD(P)HX dehydratase)
- P4HA2 (prolyl 4-hydroxylase subunit alpha 2)
- EPB41L2 (erythrocyte membrane protein band 4.1 like 2)
- ABI2 (abl interactor 2)
- RAD50 (RAD50 double strand break repair protein)
- REX1BD (required for excision 1-B domain containing)
- AMZ2 (archaelysin family metallopeptidase 2)
- EDAR (ectodysplasin A receptor)
- ATP6V0A2 (ATPase H+ transporting V0 subunit a2)
- ZNF586 (zinc finger protein 586)
- KIF15 (kinesin family member 15)
- DNTTIP2 (deoxynucleotidyltransferase terminal interacting protein 2)
- AIRIM (AFG2 interacting ribosome maturation factor)
- HK2 (hexokinase 2)
- CBFA2T2 (CBFA2/RUNX1 partner transcriptional co-repressor 2)
- PNP (purine nucleoside phosphorylase)
- ATF4 (activating transcription factor 4)
- CCND2 (cyclin D2)
- C11orf71 (chromosome 11 open reading frame 71)
- CENPC (centromere protein C)
- CRAT (carnitine O-acetyltransferase)
- FAH (fumarylacetoacetate hydrolase)
- GYG2 (glycogenin 2)
- AKAP7 (A-kinase anchoring protein 7)
- F10 (coagulation factor X)
- CA4 (carbonic anhydrase 4)
- DPM2 (dolichyl-phosphate mannosyltransferase subunit 2, regulatory)
- NUP85 (nucleoporin 85)
- HEBP1 (heme binding protein 1)
- ARHGAP28 (Rho GTPase activating protein 28)
- IGHM (immunoglobulin heavy constant mu)
- C5 (complement C5)
- ARRB2 (arrestin beta 2)
- GCFC2 (GC-rich sequence DNA-binding factor 2)
- STX1A (syntaxin 1A)
- ELP4 (elongator acetyltransferase complex subunit 4)
- TAF1A (TATA-box binding protein associated factor, RNA polymerase I subunit A)
- BTD (biotinidase)
- AMDHD2 (amidohydrolase domain containing 2)
- HSPH1 (heat shock protein family H (Hsp110) member 1)
- DSG2 (desmoglein 2)
- CDK12 (cyclin dependent kinase 12)
- SORBS3 (sorbin and SH3 domain containing 3)
- GHR (growth hormone receptor)
- PDGFRA (platelet derived growth factor receptor alpha)
- DZIP1 (DAZ interacting zinc finger protein 1)
- PTGES (prostaglandin E synthase)
- CR2 (complement C3d receptor 2)
- COPZ2 (coat protein complex I subunit zeta 2)
- OLFML2B (olfactomedin like 2B)
- EI24 (EI24 autophagy associated transmembrane protein)
- HDGFL3 (HDGF like 3)
- CPLX2 (complexin 2)
- TLCD3A (TLC domain containing 3A)
- CFH (complement factor H)
- PRCP (prolylcarboxypeptidase)
- GNB5 (G protein subunit beta 5)
- CDS2 (CDP-diacylglycerol synthase 2)
- ACTL8 (actin like 8)
- C6orf47 (chromosome 6 open reading frame 47)
- AKAP13 (A-kinase anchoring protein 13)
- NOTCH1 (notch receptor 1)

Down-regulated or lower (69):
PTPRC, CDK9, ACTL7A, NALF2, BAHCC1, ARHGAP32, EMC7, DMWD, BCR, FGA, PLEKHH3, AFF1, NRP1, CLDN7, TIMM9, PPP2R5D, PYROXD1, CLPP, ARHGEF17, IL17RC, AKR1C1, ANKRD2, ARPC5, AURKA, DPP6,
BEGAIN, LINC00472, CRYGC, EPS8, RAMP2, ASMT, TP53BP1, ERG, KIF14, NPBWR2, SERPINE1, SMNDC1, APEH, CALM1, PAX8, CDX1, GATA3, EHD1, NR1H2, IARS2, GJD2, CACNA1I, PCM1, CASP3, CLDN18,
ADCK2, JMJD6, NOLC1, EFCAB14, CISD1, DAXX, ATP6V1D, ALX3, CENPS, ANKHD1, MTCL1, PHKB, GNPDA1, SHLD2, ANKLE2, BBS9, DENR, CD6, CRYGB

Gene list: CPC014 HCC515 6H-BRD-K83972459-10.0
